Organism: Homo sapiens
Source: Harmonizome dataset LINCS L1000 CMAP CRISPR Knockout Consensus Signatures
Set type: gene perturbation
Association: gene-gene associations by differential expression of gene A following perturbation of gene B
Measurement: gene expression by L1000 assay

Increased expression (250):
LAMP5, CXCL12, AKR7A2, ANOS1, GAS1, CPB1, TCTA, CXCL9, AKR7A3, THY1, TAGLN, GJA1, XYLT1, C2CD5, SIRT3, FOXM1, NFATC3, THBS1, TYROBP, FZD1, PAPSS2, CCNB1, EXPH5, SMC1A, CA4,
MICAL2, XIC, ITGAE, CLC, ENC1, NDNF, SFRP4, SERPINA1, NR2F1, MCM6, IMPA2, TEAD4, CLEC7A, PCCB, FBP1, ACAT1, G3BP1, TRMT5, CDH1, RFC3, PLXNC1, FEN1, PSRC1, SPINT2, ACD,
ENPP1, RAD51AP1, UBE2G2, ANPEP, KIF20A, SKP2, ISOC1, MTHFD1, CDC7, CDC42EP3, DDX10, VDAC1, RNASE1, RTN2, NVL, CDC20, ACYP1, BIRC5, TNNT1, COL10A1, THAP12, FCER1G, HEPH, CGRRF1, GINS1,
TMEM109, PRIM1, RBBP8, ENO1, DCXR, MAD2L1, SUB1, FANCL, ORC1, DENND1B, CEP15, LRP2, WT1, PDLIM3, SKIC8, PIP, SHMT2, PDGFC, RBM3, H2AZ1, DNAJA3, LMO3, FCER1A, CACNA2D2, MAP7,
TSPAN4, GUCY2C, AZU1, C1orf174, CDKN1B, NCAPD2, PLS3, MB, CCL5, PTPRE, HAT1, EIF1AX, NRGN, CDH11, PIMREG, ARNT2, ADARB1, TMT1A, FTO, CDKN3, ESR1, EGLN3, PCLO, NELL2, PRKDC,
NTRK2, PCSK6, DGKZ, TMX1, LMNB1, MCM2, SDC2, OIP5, GZMB, CDCA4, AP3M2, RFC5, SALL2, FANCG, AUTS2, CD93, SEH1L, GOLGA8H, TARDBP, MS4A12, CBR3, NPR3, ICMT, COL11A1, EIF3M,
ARMCX2, VAMP1, SLC2A4RG, BGN, FGL2, PAFAH1B1, ADISSP, SUSD4, KAZN, HOPX, DHRS11, CDS1, FCGR2B, CYP2A6, LMNB2, DLGAP5, FGR, TRAPPC2, PHLPP2, ACTL6A, HMGB3, CCL8, SLC6A8, EXT1, PTGER4,
HMGN2, TWIST1, NUCKS1, CRABP1, ASPN, CENPE, GINS2, FRZB, NETO2, RPA3, MAGOHB, CXCL14, TCEAL1, PLEKHM1, RRM1, HNMT, TNNI2, CHST1, CCNB2, PTPRC, GNAQ, MSH2, C1QA, HYOU1, STUB1,
ALOX5AP, F8, LGR4, THAP11, SERPINI1, RASL11B, MCM4, UQCRC2, INSIG1, KIF4A, STAB1, ESRP2, SEMA6A, DIPK1A, FSD1, DCK, NINJ2, MCM5, ANP32A, DNMT3B, ISLR, MACROH2A1, ARHGDIB, KRT7, FXYD6,
HADHA, ERLIN2, NPM3, POLE2, KRAS, RNASEH2A, SUV39H1, DHFR, MT1X, JCHAIN, CANT1, UNG, QTRT1, CSTF2T, MYBL1, POLD2, GAS6, DNMT1, LAPTM5, TK1, CLDN8, USP1, GLTP, SFRP1, APEX1

Decreased expression (249):
HSPA1A, ATF3, CXCL8, MAGEA3, AKAP12, MVP, CCL20, ALDH1A3, AKR1B10, CDKN1A, CYBA, CXCL1, HSPB1, LCN2, CASP7, TPD52L1, RRAGD, KLK11, RNASET2, GNAS, HMOX1, AKR1C2, GLRX, TFPI2, YPEL5,
ISG20, TIPARP, NRCAM, IL6ST, NIBAN1, ALDH1A1, PRAME, TSPAN8, DKK1, POU2AF1, RBPMS, GNG11, RPS4Y1, E2F2, BAG2, BBLN, RPS27L, FGB, KYNU, KDM5D, ALDH3A1, TM4SF1, ITM2C, NT5E, DEFB1,
TCIM, MBNL2, RAMP1, ZMAT3, C1S, SERPINA3, ATP5F1E, RAB13, S100A10, S100P, LYPD1, NEU1, C3, PCDH9, UCP2, COL9A3, TGFA, TFPI, INPP4B, NKX3-1, BIK, LIF, YBX3, GEM, TGM2,
EIF1AY, PTP4A3, MLLT11, PLA1A, WTAP, GADD45A, CNOT4, DNAJB9, DHRS7, MAGEA12, CFI, MX1, JUNB, UCHL1, ROBO1, FOXF1, DCHS1, BTF3P11, PHF11, STK39, CXCL5, SH3TC1, SAT1, HEBP2, CFB,
CHMP2A, ST6GAL1, CYP1B1, HSPH1, EGR1, LBH, MYO1B, SERPINB2, G0S2, SYNM, CHAC1, PLCB1, POLDIP2, DHRS3, SMAD3, KDM5A, TSC22D1, RHOB, GCNT3, MICA, ADRB2, P4HA2, GRK5, FXR1, CD55,
IL1RN, TESC, GDF15, HSPB8, SCRG1, FGG, BTG1, TBC1D8, IGFBP1, DSP, DNAJB2, TNFAIP8, KRT13, PLAAT3, SERPINE1, REG3A, MYO6, EMP1, HMGA2, MMP10, TM4SF4, FUCA1, DDIT3, SULT1C2, S100B,
HSPA4L, AKR1C1, SOD2, HOXB7, TMEM59, GABARAPL1, TNFRSF10B, TAC1, SCG5, F2RL1, COL4A1, TMEM255A, LGALS13, CAV2, SELE, DCBLD2, IFI6, GSN, LTBP2, COX5B, EFNA1, PIK3C3, ELL2, BBX, DNMBP,
BAZ2B, RSRC2, EIF5B, PSCA, LMO2, ORM1, SEMA3B, BUD31, SCAND1, SPP1, GPX3, HTR2B, DUSP10, PROCR, NR3C1, RAB5A, OSMR, GALNT2, MBD2, TRIP12, CNPY3, OSBPL9, STOM, LTF, MDK,
GADD45B, ABCC2, SLC22A3, CDH2, MET, ARL6IP5, NPY, PAPPA, ME1, TLE5, PLOD2, REG1A, ECM1, TNFRSF21, VGLL4, UBASH3A, PMAIP1, ARAP2, MAOA, CSTB, SAMD9, SLAMF1, PERP, PPP1R15A, UBE2H,
LMBRD1, GRB14, TIMP1, HSPE1, AMDHD2, CLU, ACBD3, IER3, ADA, C21orf91, FOXD1, RRAD, ELF1, RPS26, SERPINB8, F5, PARP12, CAB39, IL1B, PTGES, ZNF281, PXDC1, IFIT5, SCEL

Gene set: FSHR
follicle stimulating hormone receptor. The protein encoded by this gene belongs to family 1 of G-protein coupled receptors. It is the receptor for follicle stimulating hormone and functions in gonad development. Mutations in this gene cause ovarian dysgenesis type 1, and also ovarian hyperstimulation syndrome. Alternative splicing results in multiple transcript variants. [provided by RefSeq, Mar 2010] (NCBI Entrez Gene Database, 2492)
Link: https://ncbi.nlm.nih.gov/gene/2492
